CPC014 A549 24H-h7270-10.0
Homo sapiens, Enrichr library LINCS L1000 Chem Pert

Set type: genes differentially expressed after treatment with a drug or compound
Resource: https://clue.io/

Up-regulated or higher (101):
EDNRA, NFKBIA, COL1A1, NEUROG3, CA12, DSTNP2, INPP4B, LRPAP1, CCND2, RETREG2, SPDEF, DLK2, PIN1, RASA1, KCNF1, ELP4, PTPRF, PPP1R17, SQLE, IGFBP1, ADD3, C9ORF38, EIF4ENIF1, SNX6, VCAM1,
TSPOAP1, APOE, KCNK10, SLC17A7, KIAA0753, SLC35F2, CRISP1, DHRS12, RAB3GAP2, GHR, CDK10, CLASP2, ATP6V0E1, CA5BP1, HNRNPL, EDA, PLEKHM1, ACTR1A, DNAJC7, APBA1, CDO1, NFIB, BEST2, NUBP2, NOP14-AS1,
BHMT2, IL13RA1, GOLGA1, FBXO24, CCNA2, CACNA1D, CYP3A43, CNOT4, DYNLL1, DMTN, MAP3K4, CBX1, COL6A3, CDS2, MPC2, APBB2, RGS5, FRS2, BAX, TRIM2, DGCR8, ALDOB, DR1, ST3GAL5, AHCYL2,
CASQ2, GRTP1, GGA2, NOTCH1, CCKBR, TAF7L, AOX1, NFKB2, CEP85, REX1BD, GNAI3, AGPAT1, CYP51A1, SLC35A1, CDKN2A, DDX52, EI24, GSC2, ABCB6, DST, ECEL1, CCP110, ACAT2, CHERP, ARID1A,
CCNA1

Down-regulated or lower (140):
AAK1, AASDHPPT, AASS, ACTR5, ACVR1, ADGRE5, AGER, ALX3, APEH, ARAP2, ARHGAP25, ARHGEF17, ASCL1, ASGR1, ATP6V1D, ATP8B2, B3GALT1, B3GNT3, BBIP1, BCLAF1, BHLHE40, BICD2, BLCAP, BLK, BMP6,
BOLA1, BRCA2, CACNA1I, CAD, CAND2, CASKIN2, CCL18, CCL5, CCNP, CD81, CDC14B, CDHR1, CEP76, CGGBP1, CHD3, CHRNA4, CLCNKB, CLN3, CNOT6, CNOT7, COA1, COL10A1, COX7A2, CRB1, CROCCP3,
CTNS, CUL9, CYP2E1, DAXX, DCAF11, DEGS1, DSP, DUSP3, EAF2, EHMT1, ELK4, EMX1, EP300, ERAP1, ERGIC3, ERLIN1, EYA2, FBXO11, FDFT1, FERMT2, FOSL1, FOXD2, FUBP1, GABRR2, GATA3,
GNG5, GPAA1, GPATCH1, GPR25, GRIN1, H2BC8, HADHA, HAX1, HLA-DMA, HUNK, HUS1, ID3, ID4, IL12A, IRF5, ITGA8, JPT2, KCND3, KRT31, LILRB3, LINC00574, LINC01565, LOC1720, METTL4, MTCL1,
MVB12B, MYL9, MYO1F, NOC2L, NPAS2, NRIP3, OGT, OXCT1, PAH, PCLAF, PGGT1B, PIGB, PMM2, POLD4, POP4, PUS7L, RAB21, RAC2, RB1, RFX5, RPAP1, RPS3, RRN3P1, SEC23A, SGF29,
SH3BP5, SHB, SLC25A46, SMNDC1, STAT5B, TAF6, TAFAZZIN, TBC1D1, TG, TMCO1, TMEM258, UBE2L6, USP14, XBP1, ZNF148
